CPC006 HA1E 24H-BRD-K92301463-10.0
Homo sapiens, Enrichr library LINCS L1000 Chem Pert

Set type: genes differentially expressed after treatment with a drug or compound
Resource: https://clue.io/

Up-regulated or higher (27):
ABCA1 ABHD2 ATP2B2 CDHR1 CGGBP1 CTF1 ERLIN1 FUT1 GYS1 HNF4A INO80B MBNL2 NUDT7 OGT OSBPL7 PMAIP1 PMM2 PTK2B SMC1A SYNGR3 ZNF783 ZNF787 ZNF79 ZNHIT2 ZNHIT3
ZNHIT6 ZSCAN12

Down-regulated or lower (43):
- SLC35F2 (solute carrier family 35 member F2)
- GULP1 (GULP PTB domain containing engulfment adaptor 1)
- ATP6V0E1 (ATPase H+ transporting V0 subunit e1)
- CD7 (CD7 molecule)
- COL8A1 (collagen type VIII alpha 1 chain)
- PVRIG (PVR related immunoglobulin domain containing)
- IGFBP1 (insulin like growth factor binding protein 1)
- AKT1 (AKT serine/threonine kinase 1)
- SRCAP (Snf2 related CREBBP activator protein)
- CUL9 (cullin 9)
- SKIC2 (SKI2 subunit of superkiller complex)
- BBIP1 (BBSome interacting protein 1)
- DPT (dermatopontin)
- ADH5 (alcohol dehydrogenase 5 (class III), chi polypeptide)
- DHRS2 (dehydrogenase/reductase 2)
- ARL4C (ARF like GTPase 4C)
- AGK (acylglycerol kinase)
- XBP1 (X-box binding protein 1)
- GMNN (geminin DNA replication inhibitor)
- CDKN2D (cyclin dependent kinase inhibitor 2D)
- EHD4 (EH domain containing 4)
- MYO10 (myosin X)
- RECK (reversion inducing cysteine rich protein with kazal motifs)
- KCTD14 (potassium channel tetramerization domain containing 14)
- ZNF821 (zinc finger protein 821)
- DPYD (dihydropyrimidine dehydrogenase)
- RADX (RPA1 related single stranded DNA binding protein, X-linked)
- RPP38 (ribonuclease P/MRP subunit p38)
- PIN1P1 (peptidylprolyl cis/trans isomerase, NIMA-interacting 1 pseudogene 1)
- ZNF83 (zinc finger protein 83)
- CYP2A6 (cytochrome P450 family 2 subfamily A member 6)
- CALD1 (caldesmon 1)
- CUL5 (cullin 5)
- CBFA2T2 (CBFA2/RUNX1 partner transcriptional co-repressor 2)
- SPAG7 (sperm associated antigen 7)
- NUS1P3 (NUS1 pseudogene 3)
- MAPKAPK2 (MAPK activated protein kinase 2)
- GAPDH (glyceraldehyde-3-phosphate dehydrogenase)
- ZNF862 (zinc finger protein 862)
- CCDC181 (coiled-coil domain containing 181)
- PRB1 (proline rich protein BstNI subfamily 1)
- AKR1C1 (aldo-keto reductase family 1 member C1)
- NOTCH1 (notch receptor 1)
